Set: MS4A1
Species: Homo sapiens
Database: Enrichr library LINCS L1000 CRISPR KO Consensus Sigs
Set type: genes differentially expressed after knockdown, knockout, mutation or overexpression of the named gene
Resource: https://maayanlab.cloud/sigcom-lincs/#/Download

Up-regulated or higher (247):
AACS, ABCC3, ACAA1, ACADVL, ACTN4, ADGRE5, ADGRL2, AGPAT2, AGRN, AKT1, ALDH2, ALDH3B2, ALDOA, AMDHD2, AMPD2, ANPEP, AOPEP, AP2S1, ARHGEF40, ARL6IP4, ATP6V0D1, AURKB, BANP, BCAP31, BGN,
BID, BLNK, C7, CALML5, CBS, CD22, CD320, CD40, CEP170B, CHAC1, CHI3L1, CHST1, CLIC3, CLTB, CNN2, COL1A2, CORO1B, CRIM1, CSK, CXCL14, CYB5R1, CYB5R2, DDAH2, DGKZ, DHCR24,
DLK1, DMD, DSG1, DSP, ECH1, EEF1A2, EIF3B, EIF3G, EIF4EBP1, EIF5A, ELAC2, ELF3, EPS8L1, EPS8L3, ETV5, FADS3, FARP1, FASN, FBLN5, FBP1, FCHO1, FHOD1, FLG, FPGS, FSCN1,
FTH1, FZD2, GABRP, GMDS, GOLGA8A, GPAA1, GPX4, GREM1, GSTM3, GSTP1, GTSE1, HAMP, HIP1R, HMGA1, HMOX1, HOMER1, HOXC6, HS2ST1, HSPA1A, HSPB1, IGFBP1, IGFBP2, IKBKE, IL1R2, IL7R,
INTS1, KIF2C, KLK11, KRT23, KRT8, LAMP1, LGALS4, LIG1, LONP1, LOXL2, LYPD1, MAEA, MAGEA1, MAGEA3, MAGEA6, MAP1S, MAP7D1, MAPKAPK2, MARCKSL1, MBOAT7, MDK, MEGF6, MEIS2, MGAT4B, MGLL,
MMD, MME, MMP19, MMP2, MOXD1, MPST, MS4A1, MSL1, MT1F, MT1G, MT1H, MT1HL1, MT1X, MT2A, MUC13, MUC5B, MVP, MYBL1, MYBL2, MYL9, NBEAL2, NECTIN2, NNMT, NPAS2, NPTX2,
NSMF, NT5DC2, NUCB1, OAZ1, OPHN1, OXTR, PAF1, PAFAH1B3, PDLIM2, PDLIM4, PDZK1IP1, PFKFB3, PIEZO1, PIH1D1, PIK3CD, PIM1, PLEKHM1, PLIN2, PLIN3, PLK1, PLOD3, PLXNA1, PLXNB2, PLXND1, PNKP,
POLD4, POLR2E, POLR2I, POR, PRKCSH, PRR16, PSCA, PSMD4, PTOV1, PTX3, PXDC1, PXDN, QPCT, RAB11FIP1, RABEP2, RANGAP1, RFTN1, RGL2, RGS13, RRAGA, RRAS2, RRP12, RUVBL1, SCARB1, SDC4,
SEC61A1, SF3A2, SF3B4, SGK1, SHB, SIM2, SLC17A9, SLC43A3, SLC7A11, SNRPB, SORBS3, SPAG7, SPSB3, SQSTM1, SRC, STC2, STMN2, STX4, SULT1C2, TCF7, TCIRG1, TEX10, TFF2, TFRC, TJP3,
TM4SF4, TNIP1, TPM2, TRIM28, TSC2, TSEN34, TSPAN8, TSPO, TSPYL5, TUBA4A, TUBB4B, TWF2, TWIST1, VNN1, VPREB3, VPS72, WASHC4, WDTC1, WNT5A, WNT5B, WRAP53, ZNF395

Down-regulated or lower (248):
ABCG2, ACAT1, ADAM10, ADIRF, AKAP8, AKR1C3, ALDH1A2, ALDH1A3, ALDH6A1, ALOX5AP, AMACR, AMMECR1, ANGPTL2, ANXA1, AP1S2, AP2B1, AQP1, AR, ARHGEF6, ASPN, ATP2B4, B3GNT2, BAZ2B, BEX1, BTG2,
CASP10, CCDC47, CD14, CD177, CD200, CD69, CD93, CDH1, CDK14, CEACAM1, CEACAM6, CHN2, CLDND1, CLEC2B, CNN3, COG5, COG7, COIL, COL4A5, COL4A6, COMMD10, COPS7A, COX7B, CPA3, CPM,
CPVL, CREB3L2, CST7, CSTA, CTSG, CXCL13, DAZAP2, DCLK1, DCTN4, DNAJB9, DUSP5, DUT, EAF2, EAPP, EGFL6, EIF1AY, ENO2, ENPP2, ENSA, ESRP1, FABP7, FAM3C, FAR2, FAXDC2, FCER1G,
FGF13, FGL2, FIS1, FOXA1, FRS2, FRZB, FXYD1, FXYD3, GALNT3, GCLC, GLUD1, GLUD2, GLUL, GNA13, GNAS, GPATCH8, GPM6B, GRIA2, GSR, GTF2A2, GZMA, HDAC4, HIPK3, HLA-DQA1, HNMT,
HPGDS, ID1, ID4, IDO1, IFI27, IFI44L, IFIT1, IFITM1, IGFBP5, ING3, INPP5F, ITM2A, JARID2, JCHAIN, KIFAP3, KRT5, KRT6A, LCP2, LDHB, LIPT1, LMBRD1, LSM12, LXN, MAP2K6, MAP7,
ME2, MED21, METRN, MGP, MINPP1, MORC3, MRPL12, MRPL35, MS4A3, MS4A4A, MS4A6A, MSX1, MTX2, MYOF, NCK1, NDFIP1, NDUFA1, NDUFB3, NFYA, NKX2-2, NMD3, NR4A2, OGA, OGT, OPA1,
PCLAF, PDLIM3, PELI2, PIEZO2, PIP5K1B, PJA2, PLAT, PLAU, PLN, PLPP1, PLS1, PLXDC1, PNOC, PODXL, PPP4R3A, PRDX4, PREPL, PRTN3, PTK2, PTPN22, PTPRD, RAD23B, RALB, RAPGEF2, RARRES1,
RCAN1, RCAN2, RCN2, RDX, REEP5, RNASE2, RNASE3, RPS6KA5, S100A14, S100A2, S100A8, SATB2, SC5D, SCD, SCGB2A1, SCN3A, SCRG1, SELENOP, SELENOT, SERPINA3, SERPINB2, SERPINF1, SERPINI1, SFRP4, SLC15A2,
SLC26A2, SLC27A2, SLC39A6, SMPDL3A, SNX10, SPARCL1, SPON1, SPOP, SPRR1B, SPTBN1, SRSF1, STAM, STK26, STK38L, STOM, SVIL, SYT1, TACSTD2, TAF9B, TBL1XR1, TENT5A, TENT5C, TFPI2, TGFB3, TGM2,
TIMM22, TIMP3, TMEM106B, TMEM135, TMEM230, TMEM87A, TNC, TPSAB1, TPSB2, TRAM1, TRIB2, TSPAN31, TSPAN6, TSPAN7, TXNIP, UBE2A, VEZF1, WASL, WFDC2, YWHAH, ZBTB38, ZDHHC6, ZIC1
